Set: CPC006 A375 6H-15-deoxy-?12,14-prostaglandin j2-10.0
Species: Homo sapiens
Database: Enrichr library LINCS L1000 Chem Pert
Set type: genes differentially expressed after treatment with a drug or compound
Resource: https://clue.io/

Up-regulated or higher (17):
- ASRGL1 (asparaginase and isoaspartyl peptidase 1)
- AURKA (aurora kinase A)
- C11ORF48
- CDHR1 (cadherin related family member 1)
- DICER1 (dicer 1, ribonuclease III)
- ERLIN1 (ER lipid raft associated 1)
- HOMER2 (homer scaffold protein 2)
- HSP90B1 (heat shock protein 90 beta family member 1)
- HSPH1 (heat shock protein family H (Hsp110) member 1)
- IGHM (immunoglobulin heavy constant mu)
- MAPKBP1 (mitogen-activated protein kinase binding protein 1)
- MELK (maternal embryonic leucine zipper kinase)
- PTK2B (protein tyrosine kinase 2 beta)
- SYNGR3 (synaptogyrin 3)
- TMEM258 (transmembrane protein 258)
- UBQLN2 (ubiquilin 2)
- ZNF586 (zinc finger protein 586)

Down-regulated or lower (13):
APPBP2 ASAP2 CEP57 DNAH3 ECEL1 EGFR FOXG1 HLA-DMA HROB POP4 PTPN1 RAC2 TDRD3
